AMG-517
Homo sapiens, Enrichr library LINCS L1000 Chem Pert Consensus Sigs

Set type: genes differentially expressed after treatment with a drug or compound
Resource: https://maayanlab.cloud/sigcom-lincs/#/Download

Up-regulated or higher (245):
SIAH2, SLAMF7, PIEZO2, DAPK1, SMYD3, TMSB15A, CNOT3, ATP6V1D, SHROOM2, HPGD, TNFSF10, WASL, COL6A2, ADAMTS5, OPN3, SCEL, TCTA, CD163, TMEM158, NAPA, VPS72, FAM193B, SLC25A11, BTBD3, DCLK1,
CKM, DHPS, SERPINF1, SIN3B, NT5DC2, FLOT1, UBE2M, DEPP1, HSPB6, ACACA, PTP4A3, SCGB1A1, SHOX2, LTF, EXT1, RHOH, SNX10, PRL, CNPY3, PAXIP1, MS4A6A, NUSAP1, AK1, EZH2, SFTPB,
POLR2J, HSPB8, GSTA4, CHI3L1, TRIP6, GRIA2, IGFBP2, INHBB, MCOLN1, LY6D, IMPA2, KIF20A, PCLAF, AIM2, C1QA, ACADVL, ENPP2, KRT17, UBL3, IFI44L, ALOX5AP, PHACTR2, KIAA0232, COL4A5, ACTA1,
P4HB, ECI1, STAP1, NAV3, PAGE4, CCL8, SPRY1, PMF1, LMO4, TNNT1, KLK11, TGM2, PLD3, TNC, LPCAT1, YBX3, CXCL13, NEFH, TMEM176B, RAD23A, G6PD, S100A4, HOXB2, TPM4, TUBB,
IDO1, CPSF4, PSD4, NUPR1, RHOBTB3, HPGDS, GJA1, CDK19, MEX3D, SMPDL3A, COLEC12, PRMT1, MAPK9, CHERP, RBFOX2, RXRA, NIT1, EIF1AY, MMP11, F13A1, ENO2, SERPING1, CXCL9, FIS1, ATP5MF,
TCF4, PGGHG, CKB, CA11, DMPK, STAB1, KRT1, SIGLEC1, ATP2B4, ALDH3A2, PSMD3, KANK2, TNFAIP2, PRC1, POLR1D, HOXA11, TYMP, SETBP1, ALDH1A1, VSIG4, LGALS8, HOPX, SSX1, UBE3C, ACSL1,
RHOA, ITGB2, SUB1, NOTCH3, PFKL, PCBD1, ARID1A, NUCB1, SLC16A1, CXCL10, NXN, RERE, PPIC, KLHDC3, ACTC1, CREG1, GCLC, TOP2A, BHMT2, MCM3, SNTB1, FAM3C, CHST2, COL4A2, TGFBI,
SLC4A2, BPGM, COXFA4L2, MMP2, CD14, IL2RB, TMEM259, KLHDC10, DUSP14, ACTB, SLC1A3, KLHL41, ELP1, RTN2, CAMK1, CDK2AP1, B4GALT3, TLK2, PSG5, FUT1, TNNC2, TTN, EML3, CXCL11, CMTR1,
RNASE1, CP, ANKRD10, NNT, LAMA4, MB, PPP5C, SLN, VPS45, PLA2G2A, CD164, COPS7A, BTBD2, KCNK3, SELENOP, RGCC, LMNB2, C1QB, IFITM3, SPON2, CCDC86, FCER2, SCARB1, MYC, IRF8,
VEGFA, MKNK1, CA3, WDR70, BSG, OGFOD3, TDO2, MEST, CA12, IDH3A, CHI3L2, IL32, CDC34, GTF2A2, MYBPC1, TRAPPC3, HOXB6, COG5, RCAN2, MYL1

Down-regulated or lower (248):
ACAT2, ACTA2, ACVR1, ADD3, ADGRG6, ADIRF, AFP, AHCY, AHR, ALB, ALCAM, ALDOB, ANPEP, ANXA1, APOH, AREG, ARHGEF40, ASAP2, ATIC, ATP5F1E, ATP5MC2, ATP6V0B, ATP8B1, AZIN1, BAMBI,
BBX, BCAS2, BHLHE41, BID, BIRC3, BMP6, C7, CAB39, CAST, CD52, CD9, CDH1, CDKN1A, CDKN1B, CEMIP, CFD, CHST15, CIB1, CIRBP, CLC, CLEC11A, CMPK1, COL10A1, COL14A1, COLEC11,
CPE, CPNE1, CRABP1, CSGALNACT1, CSGALNACT2, CSTA, CXADR, CXCL12, CXCL14, CYCS, CYFIP2, DACH1, DDB2, DDIT4, DIAPH2, DKK3, DMBT1, DMTF1, DNAJB4, DPEP1, DPYSL3, DUSP3, EBP, EEF1D, EIF2S3,
EIF5A, EPB41L4B, EPCAM, ERAP1, F2RL1, FABP1, FABP4, FAIM, FAM171A1, FBP1, FERMT1, FGF1, FHL1, FXR1, FZD6, G0S2, GALNT3, GALNT6, GCA, GMDS, GNG11, GOLGA8A, GPM6B, GPR137B, GRAMD1C,
GREM1, GSTM3, HAT1, HAUS2, HBB, HMGA1, HSBP1, HSPH1, ID1, IFRD2, IGF2BP2, ITGA6, KCNJ16, KDM3A, KLF2, LAMC2, LEFTY1, LMO2, LRRFIP1, LSM5, LXN, LY75, LYZ, MAP1LC3B, MAT2A,
MATN2, MBNL1, MFAP3L, MKNK2, MLF1, MMD, MMP3, MPO, MSLN, MSMO1, MT1E, MT1F, MT1G, MT1H, MT1HL1, MT1M, MT1X, MT2A, MTF2, MUC5AC, MYBL1, MYH11, NANS, NAP1L1, NDE1,
NEBL, NET1, NFIB, NGRN, NT5E, NUP93, OAT, OLFM4, PABPC3, PABPC4, PADI2, PAH, PAPSS2, PBLD, PCDH9, PCM1, PCSK1N, PDCD4, PF4, PFKFB3, PHF20, PHLDA1, PIK3IP1, PLLP, PLN,
PPIF, PPP1R16B, PPP3CA, PRKACB, PROM1, PRPF40A, PRR13, RAB21, RAB29, RAP1B, RAP1GAP2, RARRES1, RBM39, RELN, RGS5, RIPK2, ROBO1, RPS27L, SARAF, SCAND1, SCML1, SDC4, SEMA5A, SERINC5, SERPINA1,
SFRP1, SGCE, SGK1, SLC12A1, SLC12A2, SLC1A1, SLC35A3, SLC35E3, SLC38A1, SLCO3A1, SNRPG, SORBS1, SORL1, SP100, SPARC, SPATA2L, SPINT2, SRPX, STEAP1, TCEAL2, TCF7, TCP1, TFPI2, TGFA, THBS1,
THBS2, TM4SF1, TMEM47, TMT1A, TNFAIP3, TOB1, TOMM34, TSPAN8, TSPYL5, UBE2E3, UCHL1, UGT2B28, UMOD, USP22, VNN1, XPNPEP1, XPNPEP2, YWHAB, YWHAZ, ZBTB10, ZMYND8, ZNF160, ZNF721
